Organism: Homo sapiens
Source: Harmonizome dataset CMAP Signatures of Differentially Expressed Genes for Small Molecules
Set type: small molecule perturbation
Association: gene-small molecule associations by differential expression of gene following small molecule perturbation
Measurement: gene expression by microarray

Increased expression (98):
- KDM6A (lysine demethylase 6A)
- ASXL1 (ASXL transcriptional regulator 1)
- PCDHB6 (protocadherin beta 6)
- TFCP2L1 (transcription factor CP2 like 1)
- ITGAM (integrin subunit alpha M)
- POR (cytochrome p450 oxidoreductase)
- PSME3IP1 (proteasome activator subunit 3 interacting protein 1)
- PDE4C (phosphodiesterase 4C)
- FLOT1 (flotillin 1)
- CER1 (cerberus 1, DAN family BMP antagonist)
- CES3 (carboxylesterase 3)
- DNASE1L1 (deoxyribonuclease 1 like 1)
- ZNF821 (zinc finger protein 821)
- UNC45A (unc-45 myosin chaperone A)
- PPCDC (phosphopantothenoylcysteine decarboxylase)
- TNFRSF13B (TNF receptor superfamily member 13B)
- SSX2IP (SSX family member 2 interacting protein)
- WHR1 (winged helix repair factor 1)
- NFAT5 (nuclear factor of activated T cells 5)
- HDC (histidine decarboxylase)
- SLC11A1 (solute carrier family 11 member 1)
- TAP1 (transporter 1, ATP binding cassette subfamily B member)
- PPP2R5C (protein phosphatase 2 regulatory subunit B'gamma)
- ING4 (inhibitor of growth family member 4)
- ITGA7 (integrin subunit alpha 7)
- TRD (T cell receptor delta locus)
- RGS1 (regulator of G protein signaling 1)
- LOC390998
- GAA (alpha glucosidase)
- DMXL2 (Dmx like 2)
- ADAM30 (ADAM metallopeptidase domain 30)
- KYNU (kynureninase)
- NBAS (NBAS subunit of NRZ tethering complex)
- ATP11A (ATPase phospholipid transporting 11A)
- IQSEC1 (IQ motif and Sec7 domain ArfGEF 1)
- SGSM3 (small G protein signaling modulator 3)
- IGKV1D-13 (immunoglobulin kappa variable 1D-13)
- HPS4 (HPS4 biogenesis of lysosomal organelles complex 3 subunit 2)
- NCR2 (natural cytotoxicity triggering receptor 2)
- KCNN1 (potassium calcium-activated channel subfamily N member 1)
- BICRA (BRD4 interacting chromatin remodeling complex associated protein)
- DDR1 (discoidin domain receptor tyrosine kinase 1)
- HIGD2A (HIG1 hypoxia inducible domain family member 2A)
- TPRA1 (transmembrane protein adipocyte associated 1)
- HYAL2 (hyaluronidase 2)
- OGG1 (8-oxoguanine DNA glycosylase)
- GPR12 (G protein-coupled receptor 12)
- CFAP74 (cilia and flagella associated protein 74)
- TNS1 (tensin 1)
- CSF1R (colony stimulating factor 1 receptor)
- FAM106A (family with sequence similarity 106 member A)
- ERLIN2 (ER lipid raft associated 2)
- LINC00339 (long independently transcribed non-coding RNA 339)
- RRBP1 (ribosome binding protein 1)
- PUS7L (pseudouridine synthase 7 like)
- MISP (mitotic spindle positioning)
- OSBPL7 (oxysterol binding protein like 7)
- AAAS (aladin WD repeat nucleoporin)
- TTC23 (tetratricopeptide repeat domain 23)
- CFLAR (CASP8 and FADD like apoptosis regulator)
- FURIN (furin, paired basic amino acid cleaving enzyme)
- MZF1 (myeloid zinc finger 1)
- CKB (creatine kinase B)
- ST14 (ST14 transmembrane serine protease matriptase)
- SH3BP5 (SH3 domain binding protein 5)
- CEACAM5 (CEA cell adhesion molecule 5)
- SUPT6H (SPT6 homolog, histone chaperone and transcription elongation factor)
- FBXO31 (F-box protein 31)
- PCGF2 (polycomb group ring finger 2)
- PARP16 (poly(ADP-ribose) polymerase family member 16)
- LY75 (lymphocyte antigen 75)
- RABIF (RAB interacting factor)
- ZNF408 (zinc finger protein 408)
- LY6E (lymphocyte antigen 6 family member E)
- DUSP2 (dual specificity phosphatase 2)
- SKA1 (spindle and kinetochore associated complex subunit 1)
- NKX3-1 (NK3 homeobox 1)
- TMPRSS6 (transmembrane serine protease 6)
- PTPA (protein phosphatase 2 phosphatase activator)
- CNNM1 (cyclin and CBS domain divalent metal cation transport mediator 1)
- FKBP1A (FKBP prolyl isomerase 1A)
- HNF1B (HNF1 homeobox B)
- ZFYVE9 (zinc finger FYVE-type containing 9)
- MLYCD (malonyl-CoA decarboxylase)
- CD1A (CD1a molecule)
- XAB2 (XPA binding protein 2)
- HNRNPU (heterogeneous nuclear ribonucleoprotein U)
- CCHCR1 (coiled-coil alpha-helical rod protein 1)
- RWDD3 (RWD domain containing 3)
- CYP27A1 (cytochrome P450 family 27 subfamily A member 1)
- LPIN2 (lipin 2)
- PBX2 (PBX homeobox 2)
- L3MBTL1 (L3MBTL histone methyl-lysine binding protein 1)
- SGF29 (SAGA complex associated factor 29)
- DTX4 (deltex E3 ubiquitin ligase 4)
- PCSK7 (proprotein convertase subtilisin/kexin type 7)
- GDF9 (growth differentiation factor 9)
- SNX11 (sorting nexin 11)

Decreased expression (99):
ABCC4, ADAP2, ADAT1, ADRB2, ALG6, AP1AR, ARID5B, ASRGL1, ATG4A, BCL7B, C11orf68, C1orf35, C3, CCDC91, CEP85, COMMD10, CORO7, CWC25, DCTN4, DDA1, DHX8, DIP2A, DRAM1, DUSP11, FABP5,
FHIP2B, FOXM1, GDAP2, GMEB1, GOLGA7, GPATCH2, GSTM3, GTPBP2, HAGH, HCCS, HMGCS1, HSD17B10, IFNA17, INO80D, INSIG2, INTS9, KCTD20, KRI1, LACTB2, LAMP5, LGR4, MARF1, MED4, MITF, MS4A6A,
MXRA8, MYL12B, NIPSNAP2, NMRK1, ORC2, PAQR4, PCYT2, PEX26, PIK3C2B, PIN1, PLEKHA2, PLGRKT, PNRC1, PPP2R5E, PPP6R3, PRELID3B, PUDP, RAPGEF6, RECQL4, RNF144A, RNF220, RPL39L, SELP, SIAH2, SLC12A2,
SLC25A24, SLC25A40, SLC25A46, SLC50A1, SLPI, SMNDC1, SREBF1, SRGAP2, TAF15, TBPL1, TMED1, TMEM123, TMEM158, TMEM184B, TOM1L1, TRIM52, TTC1, URB2, USP11, USP39, USP8, ZCCHC8, ZNF140, ZNF85

Gene set: acebutolol-1993
